Organism: Homo sapiens
Source: Harmonizome dataset LINCS L1000 CMAP CRISPR Knockout Consensus Signatures
Set type: gene perturbation
Association: gene-gene associations by differential expression of gene A following perturbation of gene B
Measurement: gene expression by L1000 assay

Increased expression (248):
ASS1 GREM1 LGALS3BP STAT1 TGFBI IL7R GPNMB SERPINB2 IFI27 JCHAIN ROBO1 CXCL12 CXCL13 CHAC1 NVL CFB H2BC12 H2AC6 CST7 PCK1 THBS2 LEF1 ECM1 CXCL9 EXT1
S100P SERPINE2 LSM5 COL16A1 HSPA6 CEMIP WARS1 C1S PSMB9 HMGCS1 CXCL10 LUM GBP1 DCT PCNA MAGEA3 AHNAK2 SLC7A5 TAP1 S100A7 SNAI2 GNG11 TCTA SP110 BTN3A3
BASP1 GCH1 AKR1C2 CEL RPS27L TSC22D1 PLCB4 CCN3 DEGS1 ZMYM2 S100A8 MAL S100A9 PPBP CDKN1A ADM CRABP1 TIMM9 CYFIP2 VAMP1 GNAS INHBA TBC1D4 CCR7 RARRES2
CD55 CD36 AKR1C1 IL32 SUPV3L1 HSPA1A CSTA GADD45A ITK C1R ATF3 POLR1D SHC1 SLC25A46 TFPI2 WIPF1 MLPH MFAP5 HCP5 HLA-F TRIM22 ATOX1 IRS2 CALML3 KYNU
SPON2 UCHL3 SLC19A2 TRIM16 MX1 ARG1 CLCA2 AZGP1 MRPS31 TNC SPRR2B GPR137B H2BC5 OPN3 MKNK2 LSM8 MMP3 IFI6 GBA1LP TFR2 PCOLCE RND3 SLPI KLF4 AOX1
SHOX2 F5 FGG MFSD1 FKBP11 ITIH5 CD58 BHMT2 BTF3P11 PFKM RGS16 UBE2L6 MUC5B KRT6A CLIC5 CCL5 HBD HMOX1 ADH1B CLGN VRK2 GGH CTSL LY96 PRAME
ETFB HLA-C LXN RGS1 POU2AF1 SRD5A1 IFIT3 ATP10D ZFP36 MRPL57 TMEM45A AQP3 SLC38A1 GEM WDR26 IL1RN PRDX2 SEMA5A PERP TGDS PHLDA2 S100A2 PIK3CD KRT6B TWIST1
STK10 IRF9 CCL20 RELB EGR1 DCN TRIM29 MTIF2 SH3BGRL3 CCL19 DPM3 PHF11 EGFL6 LCK MAGEA12 TMX4 HSPB1 H1-2 CXCL1 TIPARP BEX4 TNFAIP3 SCEL GTPBP2 FGF13
RBCK1 PF4 LYPD3 UGT2B4 ITIH3 HSPA2 ARNT2 SH3BP4 P4HTM JUP PLA1A ARMC9 CYP1B1 NDUFB1 ACADVL CTSA RHCG CRCT1 SDC1 NID2 TIMP1 ERCC5 SPRR1A TNFRSF25 FZD10
SLC16A6 KLRK1 IER5 DYNLT3 H2BC21 CMAHP DSC2 CALML5 CYP27B1 ALB SERPING1 S100A12 RRAD HLA-DPA1 COL6A3 IGFBP6 IL24 IFI44 RECK GOLGA8H SEMA3C CD69 PLAT

Decreased expression (250):
ENC1, GPM6A, KRT19, ANOS1, FABP7, F13A1, GFAP, DAPK1, PUF60, NUSAP1, RNASE1, SELENOP, FCGBP, PROM1, SLC1A3, AQP4, SLC4A4, SPARCL1, NDP, VSIG4, SPINK1, FOXG1, ARL6IP1, SCRG1, GNA11,
AGR2, HPGD, CA2, SLC17A7, ABCG2, NCAN, FOXC1, TPD52, MYO5C, CASP10, ERBB4, CCND2, ASRGL1, FBP1, CYBA, SUMO3, MAOB, CD14, LGALS1, NCAM1, SLC15A2, HELLS, LMO3, HS3ST1, MMP7,
CDC42, WWTR1, FAM107A, RPS4Y1, HMGB3, PEG3, SERPINA3, NRGN, MBOAT7, NPR3, BAD, NRN1, MRTFB, CST3, CSRP3, CYFIP1, HAUS4, FUT9, RPRD1A, ANXA10, DIRAS3, PMP2, ETNK1, NR1D2, SLC7A7,
CDKN2C, SUB1, GTPBP8, SEPTIN11, PAPSS1, CCK, CD59, MGP, MARCO, MACF1, LAMP5, NLGN4X, MYH11, NOTCH2NLA, KIF14, NETO2, SNAP25, PGC, PGAM1, CNR1, TNFSF10, HS2ST1, QKI, POLE2, FXYD6,
APLP2, CGRRF1, NUDT4, C2CD5, PLPP3, PODXL, CEP55, ADD3, CPM, ENOPH1, CDS1, IQGAP2, TTYH1, GAD1, SFTPB, NDRG2, NRIP3, LTA4H, HEY1, SPON1, FGFR3, GRIA1, F2RL1, ETNPPL, GLUL,
LPCAT1, RNPS1, RDX, ENTREP1, SI, NPY, MT3, HNRNPM, AGPAT5, RANBP1, VAMP8, HNRNPC, THAP12, OAT, PBX1, KRAS, PSMC3, YWHAH, RAB15, RHOA, PLK1, GPM6B, TACC1, CAMK2A, BAALC,
ITPR1, TM4SF20, NDNF, CAPG, OIP5, PLCB1, GAP43, ARPP19, TMC5, GRIA3, IQCK, NOVA1, PCDH9, TRAM1, IFT57, HS3ST2, GMDS, LAPTM4B, ACTG2, FLNA, AKAP1, SPATS2L, MAOA, ME2, RNF128,
SIRT3, EIF5, FJX1, LMNB2, ZW10, RERE, AKAP7, AK4, FAM169A, VTCN1, PLIN4, ASCL1, UNC13B, RAB11FIP1, MS4A6A, NNT, DHRS9, DIRAS2, DMD, EEF1D, SPIN1, KIF20A, SFPQ, ENO2, CYP2B6,
GLO1, GRAMD1C, SYT17, LMO2, CTSE, KLHL2, RBBP8, BTNL8, HEY2, PELI1, SKI, TUBB3, HNRNPAB, NR2E1, MS4A4A, ANP32A, SLC2A5, LITAF, DHDDS, BEX1, PDP1, SFRP4, PRKCB, CRLF1, CYP46A1,
KAT7, CLOCK, CTSH, SCD, OLFM4, KCTD12, CA11, YTHDF1, ODAM, YME1L1, ATP1B2, SETD5, CPVL, FGD6, HOMER1, CELF1, NOTCH2, G3BP2, FZD5, TNNT1, SRSF7, PLEKHA1, SLC47A1, ABCC3, EFEMP1

Set: FEN1
flap structure-specific endonuclease 1. The protein encoded by this gene removes 5' overhanging flaps in DNA repair and processes the 5' ends of Okazaki fragments in lagging strand DNA synthesis. Direct physical interaction between this protein and AP endonuclease 1 during long-patch base excision repair provides coordinated loading of the proteins onto the substrate, thus passing the substrate from one enzyme to another. The protein is a member of the XPG/RAD2 endonuclease family and is one of ten proteins essential for cell-free DNA replication. DNA secondary structure can inhibit flap processing at certain trinucleotide repeats in a length-dependent manner by concealing the 5' end of the flap that is necessary for both binding and cleavage by the protein encoded by this gene. Therefore, secondary structure can deter the protective function of this protein, leading to site-specific trinucleotide expansions. [provided by RefSeq, Jul 2008] (NCBI Entrez Gene Database, 2237)
Link: https://ncbi.nlm.nih.gov/gene/2237
